CRCGN014_HEPG2_3H:F03
Homo sapiens, Harmonizome dataset Carcinogenome Chemical Perturbation Carcinogenicity Signatures

budesonide 21.37 um perturbation at 3 h in HEPG2 (Carcinogenome)

Set type: small molecule perturbation
Association: gene-small molecule perturbation associations by differential expression of gene following small molecule perturbation
Measurement: gene expression by L1000 assay

Increased expression (443):
CCDC85B, NR1H2, NANOS3, IDE, CXCL2, KIFBP, PPARG, CEBPZ, TGFB3, TAC4, OXCT1, NUDT9, C2CD2, STK10, TIMP2, LYN, BACE2, EPHB2, ALDOC, INTS3, INPP4B, VPS28, STAT3, ABCC5, LPAR2,
MCOLN1, ANO10, MUC1, IGFBP3, HDGFL3, SNAP25, MYLK, PTGS2, SQOR, ST3GAL5, MINDY1, MNMIP1, STAT5B, FZD7, TIAM1, CHMP6, RPS6KA1, ADGRE5, KIF5C, OPLAH, HIC1, RPL39L, RELB, AXIN1, MSRA,
PAF1, BDH1, TRAK2, PIH1D1, GPC1, KYAT3, HSD17B14, TRPM4, CEND1, CEP57, NFATC4, SYCP2, KCNE2, GPR162, ARAP1, PNKP, FAM20B, FCHO1, HOXA10, NSG2, STUM, ST8SIA3, FST, PRDM8, CCKBR,
RAX, KIAA0513, PRLH, FOLR3, TNFSF12, DCUN1D4, IL37, PRKX, PLD3, NFKBIE, GMIP, ADRB2, GATA3, NFIL3, GPR15, DGAT1, HTR1F, HOOK2, SMG6, DRD5, CAPN11, RFNG, PLCXD1, S100A5, CDK5R2,
CYTH3, PPARD, C1QL1, TG, MBOAT7, ARPIN-AP3S2, ADNP, PSG5, BTK, PRSS2, HERC6, ETS1, GPT, PFKL, MAMLD1, DNASE1L2, PEX11A, WBP1L, NGF, FBN2, CTF1, VPS33A, MAP7, CLDN9, CAPN1,
ARMCX2, NSD3, TCIRG1, IKBKE, WNT5B, GALR2, NID2, STMN2, IL5, ITGAX, DOC2B, INSIG1, FOXD2, ANO1, RRS1, MLLT11, SOX17, CLUL1, RND2, MIDEAS, SDCBP, GABRG3, NFKBIA, EXTL1, GPR27,
TJP3, RECK, FMNL1, FOXH1, MACO1, DHX29, UCP1, TBC1D10C, PRKCH, ZBTB18, H2BC12, NEUROG3, CRTAP, ANGPTL2, UNC5C, POU2F2, LILRA3, HAPLN2, IRF5, LIPF, REM1, FSHR, PRKCE, LOC128966586, SFRP1,
CLDN15, PER3, EHMT1, LOC107985101, PARP1, CACNA1A, CDHR1, AANAT, H2BC11, GUCY2F, GNAI1, MXRA5, DDX27, NTN3, MUC2, PRSS58, GSTZ1, ERBB3, C2CD2L, CELSR2, DNAAF3, ARHGEF17, HHAT, SLC16A2, B4GALT4,
CSN1S1, TLX2, GAN, ABHD4, ARHGEF40, MST1R, GDF11, CGGBP1, P4HTM, PTAFR, MAP9, CPLX3, FUT2, IL13, LGR4, GLI2, PDE1B, HERC3, PDIA5, TASL, YBX2, B3GNT4, NEUROD4, OR3A3, TSKS,
DNMT3A, TREM1, PDZD7, RAB27B, BAMBI, ADGRF1, SYTL2, IQCC, AQP7, SGCB, SIGLEC8, INPP5J, TAOK3, ELAVL3, CABYR, PPEF2, ATP5IF1, IKZF1, OSBPL7, COQ8A, ST3GAL2, ATP4B, NUCB2, SIGLEC15, ATG2A,
BMPR1A, FGF23, SH3BP1, RIMS1, AGPAT3, VWA7, PSKH1, TRIM11, CCNO, MYO16, SERPINB7, REC8, GPR85, LIPE, ZNF219, JRKL, KIT, HNRNPUL2, CLCN1, HTATIP2, DMRT1, ATXN3L, FOXN1, GSTM3, SEMA6B,
ATP1A3, KAT6A, SLC9A8, CORO7-PAM16, LIPG, PLIN1, RASSF9, PLP1, SGSH, KIRREL1, PRSS3, ZNF205, WNT7A, THBS4, TNFRSF1B, FAM163A, ADGRD2, PLCD1, TIPARP, LEP, PSG9, LRRN3, THBD, VASP, CCND3,
TNN, B3GALT4, SIPA1L1, MTNAP1, TMEM209, GBA1, ERCC6, ZNF528, SYNGR3, NMNAT2, A4GNT, FSCN2, PIK3R3, MSANTD3-TMEFF1, ABCG4, MAGEL2, PCDHB1, GNAT3, HOXB1, UBR7, PRR3, DNAJB5, PLCB3, NUP107, CPQ,
MRC2, EVC, NLGN4Y, CNTN2, PKN1, CDX1, BCOR, PTPRN, CHIA, H2BC15, CHRNB4, PLCH2, SPHK2, FTH1, CNTN6, TEC, MYO1A, ERBB4, PSG4, EFCAB14, EBF2, ATP6V1H, CHRNA4, AMHR2, FZD8,
LHCGR, NAGLU, LCE2B, CTSK, SLC25A13, SLC13A4, RASIP1, VAX2, MAB21L1, TSHR, VENTX, KCNC4, NR4A1, PPCS, INSL4, JMJD4, OR1E1, PLEKHA6, IGF2, GTF2IRD2B, MDM4, SSX2, CASS4, RAPGEF1, EPAS1,
PSG6, SYNE2, HOXA2, HCN4, CYP4F12, BACE1, SRC, MTM1, GLI3, FEV, H2AC7, PRKG2, SGMS1, GAS6, TTLL3, FAT2, BMP8B, BEST2, CNTFR, ZNF254, CA5B, H2BC3, GSTK1, PSG7, CLDN14,
TPO, HROB, TSPO2, B4GALT5, KAZALD1, POM121L2, MMAB, LBHD1, SLC22A17, TEF, RPS6KA6, SOX21, CAPN6, TNPO3, PHACTR4, AGAP2, NABP1, SLC20A2, PCDHB11, MATN4, GPR20, MMP24OS, SERGEF, EXOC6B, SLIT3,
DGKB, EMC9, MCTP2, RIN1, USP6NL, ZNF623, CAPN5, F2RL2, ADAM29, PRSS12, SPIDR, ADCYAP1, FOXO3, CREM, LALBA, WIPF1, CAP1, SETD1A

Decreased expression (180):
ZNF586, ISOC1, ARID5B, PCCB, PKIG, MRPS2, CASP7, CD58, GRWD1, CNDP2, SLC35F2, CAB39, SPAG4, PCNA, C2CD5, TSEN2, CASP3, GTPBP8, ACAA1, CD320, SLC7A5, ZDHHC6, ADI1, RFC2, TLCD3A,
YTHDF1, PRPF4, NCK1, LGMN, RPIA, MVP, FOXJ3, TPD52L2, PARP2, KDM3A, PMPCA, YBX3, TXNDC9, REEP5, TERT, ANKRD10, TCTN1, FGFR4, MB, FAIM, UFM1, PTK7, RGS2, ENTR1, CLTB,
MAPK13, PLS3, SNCA, PAEP, RNF11, TBC1D4, TP53BP2, INTS13, ABCE1, DNAJA3, DERA, MORC4, MED27, S100A8, NIP7, MACF1, GAA, PSMA3, UTP6, CLPX, BMP4, HAO2, MAP3K4, CRNN, PSMD7,
SINHCAF, TOR1A, SUV39H1, TCEAL4, UBAC1, CHPF, LOC124907782, FASTKD5, TXNL4B, SLC1A4, TTC19, REXO4, SNCAIP, GCC2, PPIC, MECR, IST1, CCNA1, SACS, ZW10, BPHL, LAPTM4A, CARS2, RRP9, H2AB2,
ICAM1, GTF3C4, IL32, MDN1, UBE2A, DNAJC15, TATDN2, PTPN3, PHF2, SRPRB, IRGQ, VKORC1, IPO13, NISCH, DDX49, NOP16, EIF2B3, ABI1, DCK, LYPLA1, ELAC2, ANAPC2, BNIP1, SESN1, RPP40,
SEC16A, VCAM1, PWP1, ARL5A, SRFBP1, PSMD10, ZNF304, SLC18A2, SMPX, CDK1, CST1, UQCC1, ZHX2, PPP1R3C, PLEKHA1, LMAN2L, REEP1, TMEM11, VPS4B, IMP4, CDK5RAP1, DYNLT3, TIMM44, ABHD10, EEF1A2,
MAOB, MCM5, TUSC2, MRPL34, NR1H4, HDAC3, HERPUD1, SHROOM2, LIAS, CNPY3, UIMC1, MYDGF, PTPN6, FOS, MAP2K5, BABAM1, TDG, EXOSC5, CDC25B, ADORA2B, FBXO7, BNIP3L, DCP2, DNTTIP2, TCFL5,
SNRPB, TBC1D31, MAPKAPK2, SH3GLB1, TBX2
